Top 25 Genes Enriched In Neurons Vs Astrocytes, Oligodendrocytes Or Microglia PMID24316888
Homo sapiens, Enrichr library HDSigDB Human 2021

Study: PMID:24316888
Set type: gene signatures collected for Huntington's disease research
Resource: https://www.hdinhd.org/

Genes (25):
CNRIP1 ANK2 CCND1 CTNNA2 GMFB KHDRBS3 NEFL HMGN1 SLC2A3 PEA15 PTMS RAB6B SLC2A14 PGRMC1 KCNMA1 RTN1 UNC13A SEZ6L PLPPR4 BEND6 BASP1 CHL1 GNAS NECAP1 RUFY3
